Organism: Homo sapiens
Source: Harmonizome dataset Tahoe Therapeutics Tahoe 100M Perturbation Atlas
Set type: drug perturbation
Association: gene-drug perturbation associations by differential expression of gene following drug perturbation
Measurement: gene expression by RNA-seq

Increased expression (100):
- COL6A3 (collagen type VI alpha 3 chain)
- MYH9 (myosin heavy chain 9)
- ERRFI1 (ERBB receptor feedback inhibitor 1)
- FN1 (fibronectin 1)
- SERPINE1 (serpin family E member 1)
- LOXL2 (lysyl oxidase like 2)
- SMAD3 (SMAD family member 3)
- FLNA (filamin A)
- MACF1 (microtubule actin crosslinking factor 1)
- CD44 (CD44 molecule (IN blood group))
- VIM (vimentin)
- ITGA3 (integrin subunit alpha 3)
- NAMPT (nicotinamide phosphoribosyltransferase)
- COL5A1 (collagen type V alpha 1 chain)
- FAM20C (FAM20C golgi associated secretory pathway kinase)
- CALD1 (caldesmon 1)
- LAMC1 (laminin subunit gamma 1)
- ATP13A3 (ATPase 13A3)
- ACTN4 (actinin alpha 4)
- SOD2 (superoxide dismutase 2)
- PTPN12 (protein tyrosine phosphatase non-receptor type 12)
- VCL (vinculin)
- IGFBP3 (insulin like growth factor binding protein 3)
- LOC112694756 (uncharaterized LOC112694756)
- RIN2 (Ras and Rab interactor 2)
- CDK6 (cyclin dependent kinase 6)
- PGK1 (phosphoglycerate kinase 1)
- SPTBN1 (spectrin beta, non-erythrocytic 1)
- MAP4 (microtubule associated protein 4)
- KMT2C (lysine methyltransferase 2C)
- HSP90AA1 (heat shock protein 90 alpha family class A member 1)
- PSD3 (pleckstrin and Sec7 domain containing 3)
- TGFBI (transforming growth factor beta induced)
- RBMS3 (RNA binding motif single stranded interacting protein 3)
- PTPN14 (protein tyrosine phosphatase non-receptor type 14)
- BIRC3 (baculoviral IAP repeat containing 3)
- HSP90AB1 (heat shock protein 90 alpha family class B member 1)
- TPM4 (tropomyosin 4)
- TEAD1 (TEA domain transcription factor 1)
- NKD1 (NKD inhibitor of Wnt signaling pathway 1)
- CSNK1A1 (casein kinase 1 alpha 1)
- TRIO (trio Rho guanine nucleotide exchange factor)
- NF1 (neurofibromin 1)
- LRCH1 (leucine rich repeats and calponin homology domain containing 1)
- ARRDC3 (arrestin domain containing 3)
- JARID2 (jumonji and AT-rich interaction domain containing 2)
- PLEC (plectin)
- PRELID2 (PRELI domain containing 2)
- SLC6A6 (solute carrier family 6 member 6)
- PRKCA (protein kinase C alpha)
- NRXN3 (neurexin 3)
- EIF4B (eukaryotic translation initiation factor 4B)
- MICAL2 (microtubule associated monooxygenase, calponin and LIM domain containing 2)
- MAP1B (microtubule associated protein 1B)
- CCDC14 (coiled-coil domain containing 14)
- ACTR2 (actin related protein 2)
- AOPEP (aminopeptidase O (putative))
- ECE1 (endothelin converting enzyme 1)
- HNRNPA2B1 (heterogeneous nuclear ribonucleoprotein A2/B1)
- PTK2 (protein tyrosine kinase 2)
- LRRFIP1 (LRR binding FLII interacting protein 1)
- RAPH1 (Ras association (RalGDS/AF-6) and pleckstrin homology domains 1)
- ANXA5 (annexin A5)
- TNS3 (tensin 3)
- GLIS3 (GLIS family zinc finger 3)
- PARP4 (poly(ADP-ribose) polymerase family member 4)
- RNF213 (ring finger protein 213)
- ITGB5 (integrin subunit beta 5)
- RPL37A (ribosomal protein L37a)
- RNF145 (ring finger protein 145)
- SLC4A7 (solute carrier family 4 member 7)
- CTNNB1 (catenin beta 1)
- HNRNPA1 (heterogeneous nuclear ribonucleoprotein A1)
- FOXK1 (forkhead box K1)
- NCOA2 (nuclear receptor coactivator 2)
- ABCA1 (ATP binding cassette subfamily A member 1)
- COL5A2 (collagen type V alpha 2 chain)
- TLN1 (talin 1)
- FER (FER tyrosine kinase)
- CDC73 (cell division cycle 73)
- MGAT5 (alpha-1,6-mannosylglycoprotein 6-beta-N-acetylglucosaminyltransferase)
- ENO1 (enolase 1)
- TENT2 (terminal nucleotidyltransferase 2)
- KIF5B (kinesin family member 5B)
- CTNNBL1 (catenin beta like 1)
- SEMA3A (semaphorin 3A)
- SNX9 (sorting nexin 9)
- DCBLD2 (discoidin, CUB and LCCL domain containing 2)
- KDM7A (lysine demethylase 7A)
- ATRX (ATRX chromatin remodeler)
- DNAJB1 (DnaJ heat shock protein family (Hsp40) member B1)
- FAM219A (family with sequence similarity 219 member A)
- RPL26 (ribosomal protein L26)
- UBE2H (ubiquitin conjugating enzyme E2 H)
- FLOT1 (flotillin 1)
- KCNMA1 (potassium calcium-activated channel subfamily M alpha 1)
- AFDN (afadin, adherens junction formation factor)
- COL7A1 (collagen type VII alpha 1 chain)
- ZBTB38 (zinc finger and BTB domain containing 38)
- CEP350 (centrosomal protein 350)

Decreased expression (100):
HSPA5, GAPDH, HSP90B1, TMSB10, SPARC, MT2A, HLA-B, PDIA3, HYCC1, P4HA1, STC1, COL1A2, CCNI, ERO1A, LOX, GFPT1, PRRC1, PTMA, ROBO1, COL1A1, ZCCHC7, WSB1, FNIP1, GARS1, TMEM158,
IL6, COG5, FUS, FTL, HOOK2, AKAP9, SEMA5A, JAK1, TPX2, NR3C1, MYOF, RASAL2, SPAG9, PDPK1, ASPH, CYP1B1, PPP4R2, AFF4, AP3B1, CANX, MKLN1, P4HB, SERPINE2, ANKHD1, ZFAND3,
GOLGA4, ARPC2, P4HA2, TPI1, ANKRD28, NUCB2, SRP72, MEF2A, LGALS3, CAVIN1, HM13, ARFIP1, SDC4, ARIH1, DPYSL2, SRP54, PSME4, BRD4, S100A10, PNRC1, ERLEC1, RLF, BRAF, ANKRD17, CLEC1B,
EIF5B, VDAC1, UGCG, WAC, ANXA2, ANLN, SEPTIN7, BNIP3L, HSD17B12, GLG1, PAPOLA, GNAS, COPA, MAP1LC3B, SEC61G, NPEPPS, RAB2A, FMNL2, USP9Y, PUM2, HELZ, DCAF7, NT5C3A, MARCKS, EPB41

Gene set: Rutin (trihydrate)_SW 1088
Rutin (trihydrate) perturbation in SW 1088 cell line (Tahoe Therapeutics)
